# BRD-K10882151_BO2 (inhibits RAD51)_HCC515_6.0_h_40.0_um

Organism: Homo sapiens
Source: Harmonizome dataset LINCS L1000 CMAP Signatures of Differentially Expressed Genes for Small Molecules
Set type: small molecule perturbation
Association: gene-small molecule associations by differential expression of gene following small molecule perturbation
Measurement: gene expression by L1000 assay

Increased expression (29):
- 1060P11.3
- BAG3 (BAG cochaperone 3)
- BIN1 (bridging integrator 1)
- CD99 (CD99 molecule (Xg blood group))
- DENND2B (DENN domain containing 2B)
- DNAJB1 (DnaJ heat shock protein family (Hsp40) member B1)
- EDEM1 (ER degradation enhancing alpha-mannosidase like protein 1)
- EIF1AY (eukaryotic translation initiation factor 1A Y-linked)
- EIF5A (eukaryotic translation initiation factor 5A)
- FXR1 (FMR1 autosomal homolog 1)
- HIPK2 (homeodomain interacting protein kinase 2)
- HMOX1 (heme oxygenase 1)
- HSPA1A (heat shock protein family A (Hsp70) member 1A)
- HSPA4L (heat shock protein family A (Hsp70) member 4 like)
- HSPA6 (heat shock protein family A (Hsp70) member 6)
- HSPH1 (heat shock protein family H (Hsp110) member 1)
- JUN (Jun proto-oncogene, AP-1 transcription factor subunit)
- MDK (midkine)
- NBL1 (NBL1, DAN family BMP antagonist)
- PDGFRL (platelet derived growth factor receptor like)
- PGGHG (protein-glucosylgalactosylhydroxylysine glucosidase)
- PKM (pyruvate kinase M1/2)
- PLAT (plasminogen activator, tissue type)
- PLIN2 (perilipin 2)
- SERPINH1 (serpin family H member 1)
- STC1 (stanniocalcin 1)
- TMEM176B (transmembrane protein 176B)
- TSKU (tsukushi, small leucine rich proteoglycan)
- TSPYL5 (TSPY like 5)

Decreased expression (38):
ACTG2, CFH, MFAP5, CD36, TCF4, DKK1, AMIGO2, PLN, PTPN13, HSD17B6, ZFP36L2, LIMA1, CCND2, TIPARP, PTGIS, CCL2, NPIPB3, IGF2BP3, TFRC, PLK1, FSD1, CAV2, GPX2, ALCAM, SPINK1,
SULF1, GJA1, VCAN, CYP1B1, CLC, CCNB1, CPA3, GBP1, ITGAV, THBS1, TF, AGTR1, MIR22HG
